BRD-K04546108_-666_MCF7_6.0_h_10.0_um
Homo sapiens, Harmonizome dataset LINCS L1000 CMAP Signatures of Differentially Expressed Genes for Small Molecules

Set type: small molecule perturbation
Association: gene-small molecule associations by differential expression of gene following small molecule perturbation
Measurement: gene expression by L1000 assay

Increased expression (137):
- 1060P11.3
- ABCB1 (ATP binding cassette subfamily B member 1)
- ADO (2-aminoethanethiol dioxygenase)
- AKAP8L (A-kinase anchoring protein 8 like)
- ALDH2 (aldehyde dehydrogenase 2 family member)
- APLP2 (amyloid beta precursor like protein 2)
- APOD (apolipoprotein D)
- AREG (amphiregulin)
- ARPP19 (cAMP regulated phosphoprotein 19)
- ATP1B1 (ATPase Na+/K+ transporting subunit beta 1)
- BEX4 (brain expressed X-linked 4)
- BTG3 (BTG anti-proliferation factor 3)
- C3 (complement C3)
- CALML5 (calmodulin like 5)
- CD1D (CD1d molecule)
- CD59 (CD59 molecule (CD59 blood group))
- CDC42 (cell division cycle 42)
- CHI3L1 (chitinase 3 like 1)
- CHRNA3 (cholinergic receptor nicotinic alpha 3 subunit)
- COMP (cartilage oligomeric matrix protein)
- CST3 (cystatin C)
- CSTA (cystatin A)
- CXADR (CXADR cell adhesion molecule)
- CXCL10 (C-X-C motif chemokine ligand 10)
- CXCL9 (C-X-C motif chemokine ligand 9)
- CXCR4 (C-X-C motif chemokine receptor 4)
- DDIT4 (DNA damage inducible transcript 4)
- DPT (dermatopontin)
- DPYSL2 (dihydropyrimidinase like 2)
- EGR1 (early growth response 1)
- EGR2 (early growth response 2)
- EGR3 (early growth response 3)
- EIF5A (eukaryotic translation initiation factor 5A)
- ELOVL4 (ELOVL fatty acid elongase 4)
- ENO2 (enolase 2)
- EREG (epiregulin)
- ETS2 (ETS proto-oncogene 2, transcription factor)
- FAM171A1 (family with sequence similarity 171 member A1)
- FASTKD5 (FASTK mitochondrial RNA regulator 5)
- FEM1C (fem-1 homolog C)
- FLG (filaggrin)
- FN1 (fibronectin 1)
- FOLR1 (folate receptor alpha)
- FUCA1 (alpha-L-fucosidase 1)
- FUT4 (fucosyltransferase 4)
- FXYD6 (FXYD domain containing ion transport regulator 6)
- GADD45A (growth arrest and DNA damage inducible alpha)
- GCH1 (GTP cyclohydrolase 1)
- GJA1 (gap junction protein alpha 1)
- GSTP1 (glutathione S-transferase pi 1)
- GSTT1 (glutathione S-transferase theta 1)
- H1-2 (H1.2 linker histone, cluster member)
- H2AC6 (H2A clustered histone 6)
- H2BC12L (H2B clustered histone 12 like)
- H2BC21 (H2B clustered histone 21)
- H2BC5 (H2B clustered histone 5)
- HBEGF (heparin binding EGF like growth factor)
- HLA-B (major histocompatibility complex, class I, B)
- HLA-F (major histocompatibility complex, class I, F)
- HLA-G (major histocompatibility complex, class I, G)
- HSPA13 (heat shock protein family A (Hsp70) member 13)
- IER3 (immediate early response 3)
- IFI27 (interferon alpha inducible protein 27)
- IFITM1 (interferon induced transmembrane protein 1)
- IGF1 (insulin like growth factor 1)
- IGFBP3 (insulin like growth factor binding protein 3)
- IGFBP7 (insulin like growth factor binding protein 7)
- IRF8 (interferon regulatory factor 8)
- ITGAM (integrin subunit alpha M)
- ITM2A (integral membrane protein 2A)
- KCTD12 (potassium channel tetramerization domain containing 12)
- KHDC4 (KH domain containing 4, pre-mRNA splicing factor)
- KLF10 (KLF transcription factor 10)
- KLK5 (kallikrein related peptidase 5)
- KRT14 (keratin 14)
- KRT5 (keratin 5)
- KRT6B (keratin 6B)
- LGALS3BP (galectin 3 binding protein)
- LRRC15 (leucine rich repeat containing 15)
- LTF (lactotransferrin)
- MAFB (MAF bZIP transcription factor B)
- MAP3K8 (mitogen-activated protein kinase kinase kinase 8)
- MCL1 (MCL1 apoptosis regulator, BCL2 family member)
- MECOM (MDS1 and EVI1 complex locus)
- MFAP2 (microfibril associated protein 2)
- MMP9 (matrix metallopeptidase 9)
- NFKBIA (NFKB inhibitor alpha)
- NNMT (nicotinamide N-methyltransferase)
- NR4A2 (nuclear receptor subfamily 4 group A member 2)
- NR4A3 (nuclear receptor subfamily 4 group A member 3)
- OGDHL (oxoglutarate dehydrogenase L)
- PAM (peptidylglycine alpha-amidating monooxygenase)
- PCK1 (phosphoenolpyruvate carboxykinase 1)
- PELI1 (pellino E3 ubiquitin protein ligase 1)
- PIK3R1 (phosphoinositide-3-kinase regulatory subunit 1)
- PLAGL1 (PLAG1 like zinc finger 1)
- PLAU (plasminogen activator, urokinase)
- PMAIP1 (phorbol-12-myristate-13-acetate-induced protein 1)
- PPIC (peptidylprolyl isomerase C)
- PPM1B (protein phosphatase, Mg2+/Mn2+ dependent 1B)
- PRDX2 (peroxiredoxin 2)
- PRDX4 (peroxiredoxin 4)
- PRNP (prion protein (Kanno blood group))
- PRR7 (proline rich 7, synaptic)
- PSAP (prosaposin)
- RAB11FIP1 (RAB11 family interacting protein 1)
- RBP1 (retinol binding protein 1)
- RIOK3 (RIO kinase 3)
- RNASE1 (ribonuclease A family member 1, pancreatic)
- RNF11 (ring finger protein 11)
- SCG2 (secretogranin II)
- SCG5 (secretogranin V)
- SCGB2A1 (secretoglobin family 2A member 1)
- SCPEP1 (serine carboxypeptidase 1)
- SELENBP1 (selenium binding protein 1)
- SELENOP (selenoprotein P)
- SESN1 (sestrin 1)
- SFN (stratifin)
- SFRP4 (secreted frizzled related protein 4)
- SGCB (sarcoglycan beta)
- SLC30A1 (solute carrier family 30 member 1)
- SLC35F2 (solute carrier family 35 member F2)
- SORT1 (sortilin 1)
- SPON1 (spondin 1)
- SST (somatostatin)
- STK17B (serine/threonine kinase 17b)
- SYT1 (synaptotagmin 1)
- THBS1 (thrombospondin 1)
- TICAM1 (TIR domain containing adaptor molecule 1)
- TMEM45A (transmembrane protein 45A)
- TNFAIP3 (TNF alpha induced protein 3)
- TNFAIP6 (TNF alpha induced protein 6)
- TOB1 (transducer of ERBB2, 1)
- TUBB2A (tubulin beta 2A class IIa)
- TUFT1 (tuftelin 1)
- UCHL1 (ubiquitin C-terminal hydrolase L1)
- WASF3 (WASP family member 3)

Decreased expression (145):
BLM AKAP10 TBL1X HOXC10 DKK1 CDK1 HMGB1 NEIL3 PURA ORC3 ZNF638 ZNF185 CDC20 TIAM1 ZHX2 POLG2 RXYLT1 MCM10 PCID2 ERLIN2 NIF3L1 ALOX5 AVL9 UBE2C CDKN3
SUPT20H NUP37 PBK KIF2C SMC4 OPN3 TM4SF1 TRAK2 CNOT7 NCAPG CDK19 ZWILCH PPFIBP2 SLC24A3 KANK1 UTP14A CASP8AP2 EXOSC4 POLE2 ANKRD36B OIP5 RHOT1 APPBP2 ESPL1 AURKA
MRTFB MNAT1 CDK14 ERI2 CHD9 NCAPH PSRC1 TROAP TOP2A MKI67 MSH2 CD58 ERGIC2 SPDL1 TBC1D31 CENPF SYNCRIP KPNB1 NDC80 ANKRD17 DHRS7B TRIP6 HJURP DSCC1 RAD21
PLK1 DEPDC1 HMMR CALR FAM216A BRCA1 PCM1 CEP68 BRD8 SLC2A6 SPC25 SERPINB1 JADE1 IGSF3 JADE2 KIFC1 DLGAP5 ZMIZ1 MEGF9 CIAO3 ADGRG6 RNF13 CEP55 ATAD2 LIMCH1
SPDEF KIF14 BUB1 KIF20A TSEN2 CDCA3 ROBO1 ASPM GTSE1 ARHGEF6 NOTCH2 STAMBP TARP BUB3 SUZ12 NR1H3 RBPMS PTPN11 CENPA USP22 MLPH TACC3 KIF18B HACD1 NEK2
KIF15 SH3BP4 ACSL3 EMP2 TNS3 CDCA8 ATP2B4 LBR RBM34 CCNF INTS3 BAZ1A PIK3C2B KIF11 CCNA2 TERF2 CCNB2 TRPS1 TMEM100 RAD54B
